BATF2
Homo sapiens, Harmonizome dataset LINCS L1000 CMAP CRISPR Knockout Consensus Signatures

basic leucine zipper transcription factor, ATF-like 2.  (NCBI Entrez Gene Database, 116071)

Link: https://ncbi.nlm.nih.gov/gene/116071
Set type: gene perturbation
Association: gene-gene associations by differential expression of gene A following perturbation of gene B
Measurement: gene expression by L1000 assay

Increased expression (250):
S100P, CSTA, PEG3, S100A9, LCN2, DLK1, KRT23, SFN, ACTA2, KRT5, SERPINB5, S100A8, ID4, S100A7, PI3, TRIM29, SLPI, KRT14, SOX9, TACSTD2, AQP3, GPM6B, DKK1, DEFB1, BAMBI,
TUBB2A, ADD3, IFI27, NEBL, RNASET2, NEDD9, MARCKS, KRT6A, ALOX5AP, FCGBP, FXYD3, GABRP, TSPAN8, AK4, HTRA1, DCN, KLK10, METRN, SERPINB2, C5AR1, KYNU, DSP, RNF167, GPX2, ANXA1,
CRABP1, AHNAK2, SLC2A10, PLBD1, SRPX, PROM1, ROBO1, QPRT, IL1RN, SSBP2, CLDN10, TOB1, TUBA4A, EREG, F2RL1, KLF4, S100A14, NFATC3, GALNT6, VNN1, TUBA1A, CDKN1B, TYRP1, DAXX, SIK1,
CXCL3, TOX, KRT6B, TCN1, LAMP3, EFNB2, VWF, FGFR3, S100A12, MARCKSL1, TNFAIP3, CXCL1, JAG1, AREG, KLK8, BCL2A1, SOBP, ISLR, HAL, FBLN5, KLF10, PCOLCE2, DRC9, CYP4B1, LYPLA1,
DAAM1, TMC5, RNASE1, WFS1, PTHLH, ENC1, CHST15, FAIM, LTF, CCDC6, INAVA, ANK2, PITX3, KRT16, STK38L, COL14A1, AKR1B10, SCRG1, ARG1, SCGB2A1, LTBP1, IRF6, TRPS1, CRELD2, BHLHE41,
SPRR1B, DHRS2, MMP7, HNMT, COLEC11, FGFR4, LAMC2, CAMK2N1, FBXO11, STXBP2, ATF3, FST, LYPD3, SLC18A1, CRIP1, C7, RNASE6, EHF, IL2RG, KRT81, PADI2, FGFBP1, NFIB, HOPX, SELE,
CNTN1, LYZ, CD59, ALDH5A1, XIC, AUTS2, CDH1, CPA3, GPR183, CRISP3, CD52, PDCD4, THBS1, HEPH, GALNT1, ANXA3, EPB41L4B, RAB11FIP1, JUP, SCGB2A2, NR2F1, NLRP2, PNMA2, LORICRIN, CLCA2,
LMCD1, PTGER4, MUC5AC, PAH, DIPK1A, PTGES, NIP7, BBOX1, RARRES1, TLR5, JUNB, CCN5, KRT15, RNF144A, CLEC7A, LIMK2, HPGD, DMD, ICAM2, GAS1, HOMER1, PCSK1N, DSG1, CETN2, KLK5,
ATP6V0D1, LAMA2, CXCL2, MAF, ANKRD13C-DT, FAM171A1, OLFML1, FOXC1, SDC1, EDNRA, PTK2, CHI3L2, GPR65, CX3CL1, S100A2, CXCL5, IER2, PDGFRA, SMARCD2, KLF5, GCA, CALML5, GRAMD2B, TM4SF1, EPHX1,
RASGRP1, ELF5, PLGRKT, IL1R1, RRAGD, MMP19, CFAP298, GATA6, ADH5, CD69, ERAP1, FABP7, SLC39A4, ACKR3, IFITM1, IL1A, SRC, KLK6, HLA-DQA1, GRB7, NGRN, AOC1, PLPP3, FEZ1, FCN1

Decreased expression (249):
MBOAT7, XPO7, CA2, PNN, RPS4Y1, PRDX2, HERPUD1, PPP1R1A, IPO13, MAGEA3, PCLAF, TNC, S100A4, ARPP19, LY6E, GNAS, PLOD2, LRP8, SLC39A6, CHAC1, EZH2, CALCA, PLAAT3, NPY1R, PRC1,
ADCY1, ENO2, TMEM158, PRKCB, CXCL9, HLA-C, NKTR, CITED1, TBC1D9, BEX1, ARG2, HOXB2, EDRF1, SLC30A1, HLA-B, PCP4, CDC20, NEAT1, FADS3, CCDC86, PTGER3, CKS2, IGFBP5, SLC20A1, SCD5,
DUSP5, GOLGA8A, TYMS, GRIA2, MMP1, L1CAM, SLC6A8, GCLM, TGM2, FN1, TXNRD1, RPL10, P3H2, CD320, TMEM87A, TBC1D9B, CNPY3, KDM5D, FIS1, EPS8, SKIC2, CASP2, AUH, REV1, ELP1,
CD40, TGFBI, ABCB1, TARS1, HBD, RETREG1, PPFIA1, AIM2, RBM34, BNIP3, H2AZ2, HNRNPR, HELZ, SFTPB, ACIN1, PTS, UBE2S, FAM13A, NNT, PGGHG, KCNK3, HPN, GTF2A2, OSBPL10, MAPT,
MELK, CD38, CCNL2, PDHX, EIF1AY, CHI3L1, DNMT1, E2F2, TIMM13, FASN, RSRP1, CALCB, RBM26, ANKRD10, UCHL1, PYGL, AMDHD2, SERPING1, APOC1, NCAPD3, TRMT11, HHEX, FSTL1, UGT8, DGKD,
OGT, LEF1, MED13, PDGFC, ADPGK, SKP2, AKT1, LUM, TFF3, RUFY3, DLG1, FNDC3A, NOTCH2, TNK2, MRPS30, FADS1, RSRC2, WASF1, CDKN2A, LOX, MAOA, CNPY2, NPTN, NPY, CDC34,
BICD2, CTSZ, IGHMBP2, NELL2, DKFZP586I1420, TCERG1, PSMA2, ASPH, PMF1, DHDDS, HLA-F, BCHE, SYNE3, ACSL1, ZMAT4, EMP3, HOXC6, ERBB3, TSPAN13, KIF14, NOTCH2NLA, MAGEA4, CD55, CENPF, HYI,
PTP4A3, MCM2, TIMP1, ENPP2, CHST2, PRF1, RBM5, JMJD6, DNAJA3, NTM, SCD, TIMELESS, HNRNPA1, SV2B, ASPM, ADIPOR2, PLPPR1, FBXW12, STC1, SRSF10, PTPRE, GTSE1, DSE, MET, TMEM126B,
UAP1, AKAP17A, GPR17, LDOC1, SLTM, HLA-G, SLC2A6, SELENOT, ASNS, TIAL1, SLBP, SEPTIN10, CTPS1, ZNF22, POSTN, LMNB2, SETD5, SACM1L, STMN1, PPP2R2A, RWDD1, KIF18B, NEMP1, ITGA7, NEO1,
CKAP2, SNRNP70, SLC38A1, CTSE, SRSF1, ESPL1, KIF1A, NOAZFP, SPINK2, HAUS2, ZBTB18, ABCC4, FGA, HOXA11, NTS, FKBP11, TACC3, LSM5, OLFM1, PSMA3, SLC38A2, FBN2, MOK, CBS
